# PPARA KO MOUSE GSE6864 CREEDSID GENE 1373

Organism: Mus musculus
Source: Enrichr library TF Perturbations Followed by Expression
Set type: genes differentially expressed after knockdown, knockout, mutation or overexpression of the named gene
Resource: http://www.ncbi.nlm.nih.gov/geo/

Up-regulated or higher (313):
Abcg2, Dnase1, Chchd10, Tuba1b, Nipsnap3b, Xdh, Atp5f1b, Reg3a, Agr2, Nutf2, Slc39a4, Psmb10, Clrn3, Muc13, Eif4a1, S100a10, Kdelr2, Ctsz, Chmp5, Tpm4, Tmsb10, Tma7, Vcp, Gabarap, Dad1,
Tagln, Ndufa3, Ndufs5, Hsbp1, Pdia3, Aspa, Ldha, Pcbp1, Kcne3, Atp5pb, Cox20, Ggt1, Manf, S100g, Ubd, MARC2, Ctsc, Capza1, Aldh1a1, Arf1, Mdh2, Cib1, Vil1, Ndufs8, Ndufa1,
Ndufb4, Cox6a1, Misp, Cox14, Arpc3, CLCA3P, Spint2, Cdh17, Psmb5, Timm23, Dstn, Cldn3, Pomp, B4galnt2, Ndufb6, Dynll1, Ada, Cgref1, H2az1, Cox5b, Ppp1ca, Cdc42, Gnb2, Cox7a2, Atp5f1c,
Ran, Mdh1, Cs, Hspd1, Tuba1a, Psenen, Psmb7, Ctnna1, Uqcr11, Abcc3, Gstt1, Calr, Atp5mk, Gpd2, Sptssa, Uqcrb, Sdcbp, Vamp8, Psmb8, Ndufs7, Casp6, Cox5a, Taldo1, Ndufv3, Creld2,
Ctnnb1, Arfgef1, Actg1, Pcna, Ndufa13, Defa4, Ifi30, Aldoa, Pycard, Tff1, Psmb9, Fabp6, Oasl2, H3f3a, Cox6b1, Ndufb5, Tpi1, Crip1, Sdcbp2, Pgk1, Laptm4a, Fam151a, Banf1, Eif4h, Oat,
Fos, Morf4l2, Mgst2, Cfl1, Cystm1, Clta, Micos10, CLCA4, Ndufb8, Lgals2, Ptma, Cps1, Spink4, Skp1, Ifitm2, Abhd17a, Prdx1, Krt19, Actg2, Fbln1, Pepd, Fth1, Snx3, Atp5po, Smpdl3a,
Apoc2, Irf1, Hspa5, Psap, Ndufb10, Sec14l2, Rpl7a, Fam3b, Higd2a, Casp7, Ptprc, Tuba4a, Ost4, Tob1, Znhit1, Rps27l, Azin1, CKMT1A, Hsp90b1, Psme1, Arpc5, Selenot, Upp1, Cdk2ap2, Lypd8,
Psme2, Leap2, Pgd, Plin3, Atp5f1a, Maoa, Clk1, Tspan3, Cldn15, Ogdh, Nedd8, Grina, Anxa4, Ptges3, Sdhb, Tff3, Selenof, Entpd5, Gkn2, Eef1g, Apoc3, Aoc1, Jchain, Pigr, Esd,
Mien1, Nts, Ndufb9, Ppp1r14d, H1f2, Cyb5a, Acta2, Prdx5, Atp5f1d, Aamdc, Ceacam1, Myl6, H2bc13, Atp5mf, Tm6sf2, Slc51a, Nadk, Ndufc1, Sec61b, Ywhae, Hkdc1, Ndufs6, Smdt1, Stap2, Ckb,
Tpm1, Gpx1, Slc27a4, Gpx2, Nfe2l2, Psmb4, Acp5, Cycs, Pfn1, Rnf181, Slc34a2, Ndufb2, Col3a1, Tsc22d1, Hexa, Epcam, Acsl5, Gstk1, B2m, Serp1, Slc28a2, Lct, Actb, Eif5a, Gstm3,
Tmed2, Hsp90aa1, Cdkn2b, Parp12, Dusp6, Bsg, Myl9, Oaz1, Actn4, Gip, Coxfa4, Sec23a, Atp5pf, Trim31, Neat1, Gng5, Dhrs11, Krt8, Slc46a1, Gapdh, Krt20, Rpn1, Chchd2, Prr13, Ywhah,
Tapbp, Sacm1l, Rnf5, Kdelr1, Chordc1, Atp5pd, Hnrnpa2b1, Mylk, Pgam1, Atp5mc1, Ddc, Lgals9, Uqcrfs1, Ppia, Vasp, Tmsb4x, Rplp2, Pnp, H2bc4, Ifit1, Ndufa11, Apob, Atp5mc3, Psma3, Gstp1,
Gkn1, Cd74, Slc40a1, Zg16, Emc2, Cyc1, Fcgbp, Jpt1, Ugdh, Coro1b, Akr1a1, Atp5f1e, Sh3bgrl3

Down-regulated or lower (196):
Abcd3, Abcg5, Acaa2, Acadl, Acadvl, Ace, Ace2, ADH1A, Aldh3a2, Aldob, Anxa13, Apoa1, Aqp1, Por, Arg2, Atl2, Bpnt1, Cpb1, Cd302, Cdr2, Cel, Cela1, Cela2a, Cela3b, Cirbp,
Cldn7, Clps, Cpa1, Creb3l3, Ctdsp2, Ctrb1, Ctrc, Ctrl, Cubn, Cyp27a1, Cyp4b1, Defa5, Dgat2, Dmbt1, Gpt, Ech1, Eci2, Eef1a1, Eef2, Emp1, Enpep, Ephx2, Eps8l3, Erbb3, Ero1a,
Etfb, Ezr, Fabp1, Fabp2, Fabp4, Fau, Fbp1, Fbp2, Fbxl3, G6pc1, Gars1, Gdpd3, Glrx, Glud1, Gpcpd1, Gsta1, Guca2a, Guca2b, H3f3b, Hadha, Hadhb, Herpud1, Hint1, Hmgcs2, Hpgd,
Hsd17b11, Hsd17b4, Idh1, Inpp5b, Itln1, Klf4, Krt18, Lamb3, Lap3, Lgals3, Lgals4, Mapk13, Mapk6, Mep1a, Mertk, Mgst1, Mmp7, Mrfap1, Ms4a10, MT2A, Mttp, Muc3a, Myo15b, Myo1d, Ndrg1,
Noct, P4hb, Pank3, Pcbp2, Pck1, Pdk4, Pgrmc1, Phyh, Pink1, Plac8, Pnlip, Pnliprp1, Pnliprp2, Polr2k, Ppp1cc, Prap1, Prss2, PRSS3P1, Ptgr1, Pmp22, Rbm3, Reg3g, Reg4, Retreg1, Retsat,
Rfk, Rnase1, Rnf128, Rpl10a, Rpl11, Rpl12, Rpl13, Rpl13a, Rpl14, Rpl18, Rpl19, Rpl21, Rpl23, Rpl26, Rpl3, Rpl35, Rpl35a, Rpl36, Rpl37a, Rpl39, Rpl4, Rpl41, Rpl6, Rpl7, Rpl8,
Rpl9, Rplp0, Rps10, Rps11, Rps15, Rps15a, Rps18, Rps2, Rps20, Rps23, Rps28, Rps29, Rps3, Rps4x, Rps5, Rps7, Rps8, Sar1b, Cd36, Selenop, Sgk1, Slc13a2, Slc25a20, Slc25a5, Slc27a2,
Slc2a2, Slc37a4, Slc47a1, Slc5a1, Slc6a8, Slc7a7, Smad4, Srebf1, Srsf5, Stard10, SULT1D1P, Sycn, Tff2, Tfg, Tm4sf4, Tm4sf5, Tmem37, Tmigd1, Txnip, Ubald2, Ucp2

Study: GSE6864
